GSE67266 2 V 1 ETOPOSIDE MOUSE
Mus musculus, Enrichr library RummaGEO DrugPerturbations 2025

Study: GSE67266
Set type: genes differentially expressed after treatment with a drug or compound
Resource: https://rummageo.com/

Up-regulated or higher (11):
- Trnp1 (TMF1-regulated nuclear protein 1)
- Dlk1 (delta like non-canonical Notch ligand 1)
- Cd34 (CD34 antigen)
- Chi3l1 (chitinase 3 like 1)
- Fabp3 (fatty acid binding protein 3, muscle and heart)
- Col6a6 (collagen, type VI, alpha 6)
- Ndufa11 (NADH:ubiquinone oxidoreductase subunit A11)
- Scpep1 (serine carboxypeptidase 1)
- Nnt (nicotinamide nucleotide transhydrogenase)
- Impact (impact, RWD domain protein)
- Ctse (cathepsin E)

Down-regulated or lower (24):
Arsj Bmp5 C1qtnf2 Cav3 Col9a1 Csgalnact1 Enpp2 Hapln1 Itih2 Lhx2 Mapkapk2 Mlh1 Mmp13 Pafah1b2 Parp3 Pkhd1l1 Plxnb3 Pth1r Rpl29 Sack1f Sec16b Slpi Tspan13 Wt1
